Organism: Homo sapiens
Source: Harmonizome dataset LINCS L1000 CMAP Signatures of Differentially Expressed Genes for Small Molecules
Set type: small molecule perturbation
Association: gene-small molecule associations by differential expression of gene following small molecule perturbation
Measurement: gene expression by L1000 assay

Increased expression (166):
MXI1, RIOK3, F2RL1, ZFAND5, HILPDA, PGK1, VEGFA, EGLN3, SIK1, TMBIM1, SEL1L3, ISG20, P4HA2, CCL20, STC1, PHLDA3, TIMP3, DNAJB9, 1060P11.3, ABCA1, GOLGA8B, TSC22D3, FZD5, TIGAR, MMP9,
MAFF, MAP1LC3B, BNIP3, IFRD1, CCND2, SULF1, SESN1, LAMB3, SAT1, TMPRSS4, DDB2, CD55, S100A8, TGIF1, SPAG4, PHGDH, SLC6A8, PLOD2, TGFA, MMP12, KLF4, KRT7, IGFBP3, NUPR1, PPFIA4,
INSIG2, STC2, XIST, SLC2A3, ATP1B1, SLC2A5, HMOX1, CXCL8, P4HA1, CA9, KRT23, DDIT3, CDKN1A, ALDOC, G0S2, GTPBP2, GPX2, CA2, OPTN, ARHGEF2, GDF15, DSP, FN1, TNIP1, GCLC,
COXFA4L2, IL32, NIBAN1, SCNN1A, HLA-B, NCF2, DUSP4, CTSB, MME, KRT6A, DUSP5, LOXL2, SERINC5, NRN1, NDRG1, AKAP12, TFRC, ARPC2, BTG2, KRT17, ZMAT3, HK2, ENO1, KLF6, S100P,
GPR87, ENO2, TRIM29, DARS1, ADM, GADD45A, PLIN2, SLC16A1, PGM1, ANXA1, SARS1, CLNS1A, ATF3, BHLHE40, SLC2A1, LOX, SERTAD2, DUSP1, ALDOA, PERP, RND3, KDM7A, S100A4, LITAF, ASNS,
LARP6, DDIT4, BMP7, SH3YL1, PDK1, HSPA13, JUN, KDM3A, AK4, ELL2, MFAP5, CADM1, VLDLR, AREG, RB1CC1, SLC7A11, POPDC3, BNIP3L, PSAT1, ACKR3, COMP, SLC16A3, GLRX, LYZ, RNASET2,
TXNIP, CEMIP, SCARB1, IFI27, FNDC3B, TXNRD1, NFIL3, TMEM45A, GBE1, YPEL5, ERO1A, GPRC5A, JAG1, INHBA, FAM162A, BTG1

Decreased expression (165):
ZWINT, NCAPG, IGHM, TSPAN13, CDC25B, RPA3, POLE2, MCM3, PTTG1, PBK, SPAG5, HMGB2, PRIM1, TK1, FBXO5, KIF22, KIF4A, TUBB, SPDEF, TSPAN4, NR2F2, CDCA3, SRSF3, TTK, NUP62,
TMEM97, CCNB2, CCNA2, DEPDC1, UBR7, CDKN2C, TROAP, TOP2A, MTHFD1, VRK1, KIF11, CEP55, RFC3, CDC25A, SNRNP25, TPX2, GATA3, PLK4, DCK, ADH1B, MCUB, ASF1B, LIG1, SRSF2, XBP1,
CKS1B, MCM5, MGP, RACGAP1, AURKA, MCM2, TIMELESS, H2AX, METRN, DLGAP5, FEN1, UBE2C, MKI67, NEIL3, CENPA, TMEM109, TRMT5, PTGDS, H4C3, CXCL12, KIF23, KPNA2, PIMREG, IGFBP4, SMC4,
RFC5, CENPB, GINS2, ESR1, GALNT6, BDH1, KIF18B, HJURP, MAD2L1, LMNB1, ARL6IP1, CENPF, GINS1, CDC20, PCLAF, NCAPH, H2BC12, GTSE1, BCHE, MCM10, CDKN3, AMDHD2, HOPX, BUB1, PLK1,
NHERF1, CENPN, SUCLG2, ELOVL6, RNASEH2A, GCAT, ESPL1, PVALB, HOXC6, STMN1, MRPL12, DCXR, FOXM1, KIF20A, HADH, ADISSP, NFIB, AGR2, PAFAH1B3, CKS2, AQP1, POLR2L, PRSS23, NPY1R, HPGD,
CDK1, DTL, TRIM28, KIF14, UBE2S, PUF60, CENPM, DBF4, SUV39H1, HMMR, C7, NOP56, ARF6, SHCBP1, POLR2I, CDCA8, PPIH, TACC3, F12, SRSF6, NEK2, ACACB, TMPO, CA12, CASP2,
CENPU, GUCY1A1, CLU, LY6E, TPBG, POLR3K, BIRC5, CANT1, TRIP13, SPC25, ASPM, KIF2C, NBN, CCNF, PRC1

Gene list: BRD-K81795824_-666_MCF7_24.0_h_10.0_um
